Organism: Homo sapiens
Source: DSigDB
Evidence: expression signature from Connectivity Map microarrays

Down in MCF7 cells (11):
- CDKN1B (cyclin dependent kinase inhibitor 1B)
- RAB11A (RAB11A, member RAS oncogene family)
- APP (amyloid beta precursor protein)
- SKIC3 (SKI3 subunit of superkiller complex)
- PRELID3B (PRELI domain containing 3B)
- REST (RE1 silencing transcription factor)
- CYP1B1 (cytochrome P450 family 1 subfamily B member 1)
- FAM3C (FAM3 metabolism regulating signaling molecule C)
- CRYGB (crystallin gamma B)
- ZNF512B (zinc finger protein 512B)
- CDK1 (cyclin dependent kinase 1)

Up in MCF7 cells (5):
- GNL3L (G protein nucleolar 3 like)
- SEPTIN9 (septin 9)
- PTPRO (protein tyrosine phosphatase receptor type O)
- ZNF652 (zinc finger protein 652)
- ARHGDIA (Rho GDP dissociation inhibitor alpha)

Compound: clofibrate
